Gene list: S1pr3 KO mouse GSE7191 sample 2551
Species: Mus musculus
Database: Enrichr library Gene Perturbations from GEO
Study: GSE7191
Set type: genes differentially expressed after knockdown, knockout, mutation or overexpression of the named gene
Resource: http://www.ncbi.nlm.nih.gov/geo/

Up-regulated or higher (312):
A4galt Aatk Acot13 Acyp1 Adgrb1 Adgrl1 Aimp1 Akr1a1 Aldoa Anapc4 Ankrd13c Ap2m1 Apbb1 Apod Apoe Arf1 Arl6ip1 Arpc4 Astn1 Atp5f1a Atp5if1 Atp5mj Atp5pf Atp5po Atp6v1b2
Atp6v1e1 Atp9a Atxn7l3b Blcap Bsg Bzw2 Hpca Cacna2d3 Cadm1 Calm3 Camk2b Capns1 Capza2 Cbr1 Cd81 Cdc123 Cdc37 Cdipt Celf4 Cfl1 Chchd10 Ckap5 Ckb Clu Cops6
Cox6a1 Cox6c Cox7a2 Cpe Cplx1 Cpne6 Dbndd2 Dctn1 Ddit4 Ddx17 Ddx39b Dio2 Dlg3 Dnajb5 Dohh Dscaml1 Dync1h1 Eef1a1 Eef1a2 Eef2 Eftud2 Egln2 Eif3d Eif3g Eif4a3
Eno1b Eno2 Epn1 Erdr1x Ewsr1 Fasn Fh1 Fkbp2 Fkbp8 Flot1 Fmnl1 Ftl1-ps2 Fxyd7 Fyttd1 Gabarapl1 Gabbr1 Gabrb1 Gapdh Gdi1 Get3 Gga2 Gm10221 Gnb2 Gpc1 Gps1
Grb2 Grcc10 Grina Gsk3a Gstp1 Hbb-b1 Hsbp1 Hspa5 Hspa8 Htra1 Icam5 Ilrun Itm2c Bri3 Jtb Kcnk1 Kifc3 Lancl1 Ldha Leng8 Lsm14b Ly6a Ly6h Lypla2 Maged1 Manf
Map1lc3a Mapk3 Mapk6 Mapt Marchf6 Mast3 Matk Mdh2 Micos10 Mlf2 Mobp Mrfap1 Mrps26 Mt1 Mt2 Mt3 Mxd4 Myl12a Napa Nav2 Nbr1 Ncdn Ndn Ndrg3 Ndrg4
Ndufa11 Ndufa5 Ndufa8 Ndufb3 Ndufb6 Ndufb7 Ndufb9 Ndufv1 Ndufv2 Nisch Nkiras1 Nptn Nptx1 Nrdc Nrgn Pabpn1 Pacsin1 Park7 Pcdhga10 Pcsk1n Pcsk2 Pdha1 Pdia6 Pea15a Pfdn2
Pfdn6 Pfkm Pgam1 Pgk1 Pik3r2 Pitpna Pld3 Pmm1 Polr2f Polr2g Polr2k Polr2m Ppia Ppm1g Pptc7 Prdx5 Mbp Prkacb Prkcg Psma2 Ptgds Ptpa Ptpn9 Puf60 Pura
Rab2a Rab7 Rabac1 Rac1 Ralbp1 Ran Ranbp1 Rap1gds1 Rasgrf1 Retreg2 Rex1bd Rhob Rnf167 Rpl13 Rpl19 Rpl21 Rpl27a Rpl27a-ps4 Rpl3 Rpl37 Rpl5 Rpl6 Rpl7a Rpl8 Rplp1
Rps11 Rps16-ps2 Rps18-ps6 Rps19 Rps2 Rps23 Rps26 Rps27rt Rps28 Rps3 Rps3a1 Rps5 Rps6ka2 Rps7 Rrp7a Rtn3 Ruvbl1 Schip1 Sdc4 Selenbp2 Sem1 Septin4 Septin5 Skic8 Slc22a17
Slc2a1 Slc32a1 Slc7a5 Sncb Snhg11 Snrk Snrpd2 Snrpg Sod1 Sparcl1 Spock1 Spred2 Sqstm1 Srsf2 Sst Stxbp1 Suclg1 Sult4a1 Surf4 Syp Syt11 Syt5 Tbcb Tceal9 Tef
Tex264 Thra Thy1 Timm17a Timm23 Tkt Tle5 Tmsb10 Tnp1 Trak1 Trir Tro Tsc22d1 Tspan7 Ttc3 Tubb2a Tubb4a Tubb5 Txn1 Ube2v1 Uchl1 Uqcr10 Uqcr11 Uqcrc1 Uqcrh
Uqcrq Usp21 Vamp2 Vmp1 Vps26a Wdr6 Wdr74 Ywhah Zbtb17 Zdhhc9 Zfp385a

Down-regulated or lower (288):
Nfic, Tff1, Rab5c, Hmgb3, Gm9222, Tmem9b, Pih1d1, Nt5dc3, Klc2, Atp6v0e2, Zmynd11, Spop, Top1, Zmiz2, Prkcb, Clk1, Btg2, Srp9, Nell2, Prepl, Mff, Cyfip2, Ssrp1, Inpp4a, Rpl41,
Psap, Bpnt2, Fscn1, Ap1s1, Ctnnd2, Sec16a, Gdap1, Zmat3, Gm6570, U2af2, Ypel3, Aqp4, Arf3, Stom, Arpp19, Fez1, Rhoc, Ptprs, Ppa1, Tra2b, Ndufa7, Ccn3, Dhrs7, Fosb, Spcs2,
Ube2b, Slc25a4, Ctsd, Cog6, Mapk8ip3, Cox7c, Rnasek, Med1, Enpp2, Ago2, Rap1gap, Prnp, Penk, Scn1a, LOC674800, Dynll2, Mef2c, Dnaaf10, Sptbn1, Nudt3, Gng3, Ybx1, Cacna1b, Htra2, Jund,
GM19558, Mogs, 2900097C17RIK, Scx, Xist, Atp1a1, Ramp1, Hcfc1r1, Med27, Idi1, Copa, Mrpl30, Syngr1, Lamp1, Morf4l1, Copb2, Gstm1, Camk2a, Agrn, Foxred1, Gm4354, Nsg2, Egr2, Rere, Eeig1,
Brk1, Stub1, Bcat1, Gnao1, Hba-a1, Nrep, Mfge8, BC094435, Dcaf12, Vsnl1, Inppl1, Klf13, Anapc5, Pfn2, Mal, Rnf208, Gabrg2, Cck, Elavl3, Ar, Cript, Dnaja1, Ttr, Sgta, Ywhaz,
Fkbp1a, Rps6, Pla2g1b, Lmo4, Dusp1, Bbln, Slc30a3, Irs2, Glrb, Hspa9, Xpo6, Itpr1, Mycbp2, Arfgap2, Srsf6, Txnl4a, Tmsb4x, Rnf14, Eng, Rufy3, Pcyox1, Plk3, Cyc1, Scd2, Hsp90aa1,
Laptm4a, Cadps, Retreg1, Usp2, Lmo7, Kcnq2, Hcn2, GM20341, Tpt1, Ubl3, Foxo4, Dnm1, Calm1, Ppp2r1a, Nnat, Hsp90ab1, Tmx2, App, Snx3, Tubb3, Sf3b1, Man2c1, Slc4a3, Mat2b, Bok,
Csnk1e, Maf1, Arf5, Rxrb, Atp6v0c, Epn2, Ociad1, Rraga, Ngef, Pum2, Cox5b, Herc1, Calm2, Basp1, Hivep2, Lrp1, Dlg4, Egr1, Arl2bp, Polr2a, Adprh, Rnf10, Rtn1, Snrpb, Actg1,
Tuba4a, Serpini1, Eps15, Nr4a1, Stk40, Rps10, Skp1, Dnajc5, Dynll1, Cntn1, Mas1, Aco2, Bcap29, Pomp, Tubb3-ps1, Ehmt2, Mypop, Igsf8, Tuba1a, Cmip, Gpr37l1, Rpl37a, Rogdi, Kcnb1, Gabra1,
Dynlt1a, Kcna1, Ppp3r1, H2ac6, Phyh, Psd, Sar1a, Kdg4, Tnks2, Tpi1, Gltp, Or13j1, Glg1, Cdh2, Ap2b1, Atxn7l3, Sft2d1, Atp6v1c1, Nrbp1, Pttg1ip, Grin1, Clptm1, Pcid2, Kcnma1, Sumo3,
Nfix, Atp6v1a, Septin7, Ankrd33b, Serinc3, Atp5c1-ps, Col9a2, Calb1, Gad1, Sqle, Snap25, Eif4g3, Gm11847, Rela, Akirin2, Ahcyl1, Syt1, Rpl23a, Pltp, Rnf141, Hspbp1, Klf10, Elovl5, Dnajc9, Ptms,
Ndufb5, Actb, Zwint, Mcrip1, Klf9, Gdf1, Dync1i1, Actr3, Azin1, Tomm34, Eid1, Fos, Ubb
